Organism: Mus musculus
Source: Enrichr library Gene Perturbations from GEO
Set type: genes differentially expressed after knockdown, knockout, mutation or overexpression of the named gene
Resource: http://www.ncbi.nlm.nih.gov/geo/

Up-regulated or higher (218):
Abhd4, Agrn, Akr1a1, Akr1b1, Aldh9a1, Antkmt, Apod, Apoe, Arl3, Atp1a1, Atp5f1c, Atp5f1d, Atp5mf, Basp1, C1qbp, C4b, Ca6, Ccnd3, Cd14, Cd151, Cfl1, Chchd10, Cited1, Ckb, Cldn5,
Cotl1, Cox4i1, Cox5a, Cox6b1, Cox7a2, Cox7a2l, Ctsd, Cyb5a, Cyc1, Dct, Ebp, Ech1, Eci2, Eef1b2, Eef1g, Eif3f, Eif3i, Emp3, Eno1b, Ephx1, Ero1a, Fabp5, Fbln5, Fdft1, Fis1,
Ftl1, Ftl2-ps, Glul, Gm10268, Gm10269, Gm10709, Gm12508, Gm16409, GM3601, Gnai2, Gpr137b-ps, Gpx4, Gsn, Gsta1, Gsta2, Gsta4, Gstm1, Gstm5, H2-T23, Hax1, Hexa, Hint1, Hsd17b11, Iah1, Ifi30,
Ifitm3, Il10rb, Itm2c, Jpt1, Lamtor1, Lamtor5, Laptm4b, Lcn2, Ldhb, Lgals3, LOC100503055, LOC100504949, LOC630855, Lyz1, Lyz2, Map1lc3b, Matn2, Mien1, Mif, Mpnd, Mt1, Mt2, Naxe, Ndufa1, Ndufa13,
Ndufa2, Ndufa3, Ndufb10, Ndufb11, Ndufb4, Ndufb7, Ndufb8, Ndufb9, Ndufc1, Ndufs8, Ndufv1, Ndufv2, Ndufv3, Nherf1, Nop10, Npy, Nudt16l1, Park7, Pebp1, Pgd, Phlda1, Plekhb1, Pmel, Ppia, Ppp1ca,
Ppp2r1a, Prodh, Psen2, Pmp22, Rab34, Rab38, Rack1, Rbx1, Romo1, Rpl10a, Rpl11, Rpl13, Rpl13a, Rpl14, Rpl17-ps10, Rpl17-ps9, Rpl18, Rpl19, Rpl23a, Rpl24, Rpl26, Rpl27, Rpl27a, Rpl28, Rpl3,
Rpl31-ps12, Rpl31-ps17, Rpl34, Rpl35, Rpl35a, Rpl36, Rpl37rt, Rpl38, Rpl39, Rpl4, Rpl8, Rpl9, Rplp2, Rps10, Rps13, Rps14, Rps15, Rps15a, Rps16-ps2, Rps17, Rps18-ps6, Rps19, Rps20, Rps21, Rps23,
Rps26, Rps27a, Rps27rt, Rps28, Rps29, Rps3, Rps4x, Rps5, Rps6-ps4, Rps7, Rps8, Rps9, Rpsa, S100a1, S100b, Scrg1, Sdf2, Sdhb, Selenop, Slc3a2, Slc45a2, Acat2, St6gal1, Tcn2, Tecpr1,
Tkt, Tm7sf2, Tmem160, Tmem176b, Tmem205, Tomm6, Tpi1, Tprg1l, Trf, Tuba1b, Tyr, Ubald2, Ugt1a10, Uqcc2, Uqcrc1, Use1, Vamp8, Zfyve21

Down-regulated or lower (382):
Abcg2, Acot10, Acot9, Actg1, Actn4, Actr2, Actr3, Adam10, Adam9, Adgrl4, Adm, Ahnak, Ak3, Akap12, Aldh1a1, Amfr, Ampd3, Angpt2, Ankrd13a, Anp32b, Anp32e, Antxr2, Anxa3, Anxa5, Ap3s1,
Apbb2, Api5, Apln, Arhgef12, Arpc2, Asah1, Atf1, Atp13a3, Atp5f1b, Atp6ap2, Atp6v1a, Atp6v1h, Atp7a, Azin1, B2m, Bag3, Bcl6b, Bst2, Btg1, C78339, Cald1, Calm1, Calm2, Calu, Canx,
Capn2, Capza1, Capza2, Cav1, Cav2, Cbfb, Ccl2, Ccn1, Ccn2, Ccng1, Cct2, Cct6a, Cd164, Cd9, Cd93, Cdc42, Cdh2, Cdh5, Cdkn2b, Cfl2, Cggbp1, Chmp5, Chordc1, Clic4, Clint1,
Cltc, Cmpk1, Cnbp, Cnih1, Col18a1, Col4a1, Col4a2, Copa, Copb2, Cpne3, Crct1, Csnk1a1, Ctla2a, Ctla2b, Ctnna1, Ctsl, Cxcr4, Cyfip1, Ddx1, Ddx3x, Ddx5, Degs1, Dennd5a, Dhx15, Dlg1,
Dnaja1, Dnajb9, Dock1, Dock9, Dstn, Dusp1, Dync1h1, Dync1i2, Dynll1, Edem3, Edn1, Ehd4, Eif2s3x, Eif4a2, Eif4g2, Elovl5, Emcn, Emp1, Esam, Esd, Esm1, F2r, Fabp4, Fam120a, Fam13b,
Fam3c, Fam43a, Fbxw11, Fkbp1a, Fkbp9, Fn1, Fstl1, Galnt1, Gapdh, Gars1, Gdi2, Gja1, Glud1, Gm11847, Gm13363, Gm13430, Gm16374, GM19420, GM19558, Gm19579, GM20253, Gm4076, Gm8225, Gng11, Gng12,
Golga7, Gpc1, Gpc4, Gpx3, Grn, Gsto1, H6pd, Hectd1, Hif1a, Hipk3, Hmga2, Hmgb1, Hmgcs1, Hmgn1, Hmox1, Hnrnpa2b1, Hnrnpa3, Hnrnph2, Hnrnpk, Hnrnpu, Hsp90ab1, Hspa5, Hspa8, Hspd1, Hsph1,
Idh1, Ier3, Ipo7, Itga6, Itgav, Kbtbd2, Kctd12, Klhl9, Kpna2, Lama4, Lamb1, Lamp1, Lamp2, Laptm4a, Larp4b, Litaf, LOC100044627, Lrrc58, Lrrfip1, Ly6a, Lyve1, Man1a, Map2k1, Map4k3, Map4k4,
Marchf6, Marcks, Mbnl1, Mcl1, Mdfic, Metap2, Mmd, Mmp2, Morf4l1, Morf4l1-ps1, Morf4l2, Mrfap1, Ms4a4d, Msn, Mtmr6, Mtpn, Myadm, Myh9, Myl6, Myo18a, Nars1, Nckap1, Ndfip2, Nedd4, Nek7,
Nfe2l2, Nid1, Nlk, Npm1, Nptn, Nucb2, Nudt4, Odc1, P4hb, Pacsin2, Pald1, Pcbp2, Pcnp, Pde2a, Pdia3, Pdk4, Pdzrn3, Pgrmc1, Phldb2, Picalm, Pip4p2, Pitpna, Pkm, Plekha1, Plekha3,
Plk2, Plpp1, Pls3, Plxnd1, Ppic, Ppp1cb, Ppp2ca, Ppp4r2, Prl2c2, Procr, Pros1, Prss23, Psma3, Psmd1, Psmd2, Ptgds, Ptges3, Pgf, Ptma, Ptp4a1, Ptpn12, Qki, RAB1, Rab2a, Rab33b,
Rab5a, Rab6a, Ralb, Rap1a, Rap1b, Rars1, Rbm17, Rbm3, Rbm7, Rbms1, Rcn2, Rcsd1, Rflnb, Rheb, Rhob, Rhoq, Rnase1, Rnf111, Rnf38, Rps2, Rps3a1, Rragc, Rras2, Rrbp1, Rtn4,
S100a11, S100a4, S100a6, Sacm1l, Samd4, Sash1, Scamp1, Sdcbp, Sec16a, Sec23a, Sec24d, Secisbp2l, Selenot, Septin7, Serinc1, Serpinb6a, Serpine1, Serpine2, Sfr1, Sgk1, Spp1, Sh3bp5, Sh3glb1, Slc30a4, Slc38a2,
Slc71a2, Smad1, Sparc, Sptan1, Sptbn1, Sqstm1, Srpx2, Srsf1, Srsf5, Ssr3, Stt3a, Sumo1, Sumo2, Synpo, Syt4, Tagln2, Taldo1, Tanc1, Tceal8, Tceal9, Tcp1, Tex2, Tfpi2, Tgfbr2, Thbs1,
Tjp1, Tm9sf2, Tm9sf3, Tmed2, Tmsb4x, Tmx1, Tnc, Tnks2, Tnpo1, Tob1, Tor1aip2, Tpm4, Tpp1, Tram1, Tspan6, Ttc13, Tulp4, Tyrp1, Uba1, Ube2g1, Vapa, Vcl, Vcp, Vdac2, Vim,
Vps4b, Wasf2, Wnk1, Wwtr1, Ywhag, Ywhah, Zmpste24

Gene list: Ahr KO mouse GSE19411 sample 1468
Study: GSE19411
